BRD-K03063480_PF-477736_PC3_24_h_10_um
Homo sapiens, Harmonizome dataset LINCS L1000 CMAP Signatures of Differentially Expressed Genes for Small Molecules

Set type: small molecule perturbation
Association: gene-small molecule associations by differential expression of gene following small molecule perturbation
Measurement: gene expression by L1000 assay

Increased expression (92):
1060P11.3, AGR2, ANXA3, ASS1, ATF3, ATP6V1D, BIRC3, CCL20, CD55, CDKN1A, CFB, CHAC1, CHI3L1, COG7, CXCL10, CXCL2, CXCL8, DDIT4, DLK1, DUSP1, DUSP4, EDN1, EGR1, ERBB2, ERGIC3,
FGG, FOXA1, FOXO4, GAS1, GCH1, GDF15, H1-2, H2AC25, H2AC6, H2BC12, H2BC12L, H2BC21, H2BC5, H2BC8, H3C10, H4C8, HPGD, IER5, IL6, ITM2A, JUNB, KYNU, LAMB2, LCN2, LTF,
LXN, MAFF, MAGEA12, MAGEA3, MAGEA6, MAGED2, ME1, MEIS1, MLPH, MMP9, MOAP1, NFKBIA, NID2, NPIPB3, NR4A2, PDGFRL, PDZD2, PLA2G4A, PLK2, PNRC1, POLD4, PRDX2, PTGS2, RARRES1, RELB,
RET, RGS1, RPS21, S100P, SERPINA3, SERPINF1, SFRP1, SGK1, SLC38A2, SLPI, SOD2, TFF1, TIMP1, TIPARP, TNFAIP3, TSPAN8, TST

Decreased expression (78):
MGLL, VIM, MYBL1, HLA-DQA1, RCAN2, DKK3, MELK, S100A2, PCOLCE2, CTNNAL1, DUSP7, ADRB2, MAP1B, SERPINE1, MT1X, CRIM1, SPOCK1, ARL4C, TMPO, MYBL2, HBB, PBX3, ITGBL1, NSD2, SFN,
EFEMP1, PLOD2, ANP32E, CDC6, MT1HL1, MDFIC, CIT, ABCC5, JADE2, DPYSL3, CDC25A, HNMT, ELK3, GPM6A, MARCKS, SDC4, ENC1, IGFBP3, AP2B1, FBP1, SNX7, EPB41L2, MICB, MT1H, DUOX2,
KCTD12, TYRP1, GLIPR1, AKAP7, VAV3, CRYBG1, PDLIM2, SLC37A4, SPINK2, HMGA2, TCF4, LRRC15, MT1E, GINS2, MCM10, MME, TPD52, CALB1, MTCL1, TCFL5, FOSL1, SDC1, FHOD3, CXCL14, IL13RA2,
SLC20A1, SEPTIN11, ST3GAL5
